Gene set: CD248
Species: Homo sapiens
Database: Harmonizome dataset LINCS L1000 CMAP CRISPR Knockout Consensus Signatures
Description: CD248 molecule, endosialin.  (NCBI Entrez Gene Database, 57124)
Link: https://ncbi.nlm.nih.gov/gene/57124
Set type: gene perturbation
Association: gene-gene associations by differential expression of gene A following perturbation of gene B
Measurement: gene expression by L1000 assay

Increased expression (250):
IFI27, AQP3, CD93, ANOS1, XPO7, PLEKHA5, SERPINA1, LGALS3BP, TNFSF10, A2M, NFATC3, DLK1, FABP7, FABP4, CCN2, CEACAM6, MYBPC1, GNAS, TFPI, AQP1, C3, RNASET2, CX3CR1, MTUS1, ABLIM1,
VWF, TSPAN8, ASAP1, CP, KLK11, DNAJA3, SOBP, CPE, TM4SF1, COPS7A, RFTN1, RGCC, MARCKS, S100P, LMO2, IFI44L, TNS3, SPARC, SPRED2, ACTA2, KLK10, HSPA1A, IGFBP4, TNS1, SERPINB5,
TCN1, SCGB1A1, CX3CL1, ADGRG2, ARID4A, GPC3, NEBL, KRT17, LAMP3, PHLDA1, PSMD4, GSTA1, TSPAN7, KRT14, RGS5, AKAP12, AK4, SCNN1A, HEY1, HMGCS1, CNTN1, C7, SPARCL1, SPTBN1, ADO,
ADGRF5, MT1E, MAFB, CDH5, SERPINA3, RNF167, SLC6A14, KRT5, HOPX, GJA1, DEFB1, CYTL1, IL32, PNMA2, TACSTD2, RBMS1, BHLHE41, LDB2, C1S, EGFL6, APOL1, HBEGF, IGF1, SPOCK2, RET,
NOLC1, GABRP, MECOM, CDKN1A, THBD, CYP4B1, CA2, MAGED2, HOMER1, MT1M, NFIB, KRT6A, F3, CANX, MAOB, BGN, DPYSL3, TFPI2, HSPD1, TUBB2B, MMP7, UCHL1, OPHN1, ASCL1, PTHLH,
RRAGA, OAS2, DNAJC12, KRT13, IL1RN, LIMCH1, NRN1, MARCKSL1, ITGA6, FCGBP, SERPINB3, LHFPL6, CNN3, FXYD3, ARHGDIB, SLPI, CCL20, EXOC5, BEX1, RRAD, SERPINB4, TNNC1, GNAQ, SLCO1B3, NR2F2,
ETS2, PROM1, EGR2, CFI, SPATS2L, OGN, MYH10, FABP5, AKR1B10, ZFPM2, GNAI1, SFTPB, IRS2, TTN, TSPYL5, PCDH17, MBOAT2, CXCL12, SORD, MFAP4, MUC5B, OXTR, YIPF6, ANK2, C1QA,
PEG3, KRT15, PTPRN2, HSP90AA1, FGG, CLDN10, RPN2, SYT17, FMO2, NCALD, ID4, MX1, PDE4B, GPX3, KBTBD11, ECM1, SLC2A5, INHBB, FMO1, CXCL8, SYNPO, GSTP1, EDNRB, HSP90AB1, PFKFB3,
IFI16, ACTA1, RETREG1, LMAN1, IFI44, CMAS, IFIT1, ATP2A2, ZNF512B, KLF4, CYP2B6, CLDN5, CLIC5, HMBOX1, LAMA2, TXLNA, CXCL1, IGFBP5, TMCC1, KIFAP3, DENND3, TJP2, KCNJ16, GABARAPL1, PITX3,
LY6D, HYAL1, JAK1, MSMB, MT1F, SAMD9, FRZB, SLCO2B1, CXCL2, PCBD1, GOLGA8H, AGPS, LPP, SLC15A2, TIE1, C1orf56, CADPS2, SMARCA1, HIPK3, SLC35G2, G0S2, MT1H, ST3GAL6, IGF1R, IGF2BP2

Decreased expression (248):
TMEM158, SLC5A6, MAP7, METRN, ODC1, TIMM22, TPSAB1, RRS1, JCHAIN, EREG, COMP, H1-2, PCK1, GREM1, NRGN, GPR88, REG1A, NTS, ANO3, GPNMB, CEBPA, AKAP8, HOXC6, PHYH, SNRPG,
REG1B, BMP4, HOXC10, FCGR2B, FST, FIS1, BPHL, PLAAT3, AKR7A2, LDOC1, PCP4, AKR7A3, CKS2, EVI2A, HSPB1, SLC26A2, TOR1A, TCL1A, NNMT, CRYM, ADAM9, PCCB, TMEM106C, MMP12, PLEKHF2,
ADAMDEC1, CSK, AGAP1, IL7R, PRKAR2B, MUC2, FASN, FZD2, SLC38A1, DEGS1, PLOD2, DSP, NAXD, CENPU, SIX3, CD9, TMEM38B, NXN, PPA2, SLC3A1, TPD52L1, TENT5C, TMEM126B, HMGB2, MAD2L1,
FSD1, H2BC12, RPA3, CGA, CHAC1, RAPSN, LRRC15, MCUB, TMEM14B, ITGAE, UGT2B15, CD8A, RNF43, CELP, H2AC25, DGKZ, PPIE, FADS3, KRT20, PDGFRA, CIDEC, REG3A, PMP22, RESF1, BTK,
TNFAIP8, ISYNA1, GUCA2A, HERPUD1, ENPP2, C2CD2, BDKRB1, UGT2B17, REXO2, INTS15, METTL5, DDX39A, CD84, SLC25A14, DUSP2, PREB, NPM3, NPRL2, ROCK2, ILKAP, CLC, HOXB2, ZNF329, CKAP4, NVL,
SI, NUDT1, TM7SF2, HEBP2, PMM2, SULF1, SDF2L1, DEPTOR, CACNA1A, ZNF544, UCHL3, USP3, DACH1, COQ2, NUP54, HOXB7, GFOD3P, CTSZ, FAM117A, FABP6, ACAN, PENK, CAPZA2, TUFT1, ANTKMT,
PPP1R14B, CEP57, TECR, POP7, AP5M1, MCOLN1, H2AC8, CHN1, OSR2, H2AZ1, MIOS, ZNF331, PTGES, CLDN3, IFI30, TRAPPC2L, DSE, GBA3, HMGN4, CENPM, NUDT9, TMEM165, ETFA, FCER1A, BRD4,
GET3, THAP7, KDELR2, CHI3L1, PPIB, PSMB3, ING3, APOC1, POLD1, MDFIC, IPO13, BTF3P11, TM4SF20, SNRPB, DEFA5, RBM3, AURKB, POLR2H, LBR, ECI2, HIRA, SLC4A2, CCN3, PIMREG, MMP3,
HBQ1, LGR4, GINS2, MPC2, ADK, FAIM, SEC23A, STAT3, MMP1, IRX5, LACTB2, TSPYL2, CEBPG, NEDD4, NINJ2, MCTP1, KCTD5, GPR183, VPREB3, NDUFS7, CEMIP, BLNK, CLDN4, CD48, BIRC5,
YME1L1, KLF1, DBF4, COMMD8, RAMP1, PTGER3, DDR2, BCL11A, CYB561D2, B9D1, PDCD10, ITGB3BP, PNKP, RHOD, NETO2, CRIP2, SLC25A10, MAPKAPK5, POLE2, ZNF35, IMPA2, CDC45, ATP5MJ
